POLR2H
Homo sapiens, Harmonizome dataset CM4AI KOLF21J CRISPRi Gene Perturbation Atlas

polymerase (RNA) II (DNA directed) polypeptide H. The three eukaryotic RNA polymerases are complex multisubunit enzymes that play a central role in the transcription of nuclear genes. This gene encodes an essential and highly conserved subunit of RNA polymerase II that is shared by the other two eukaryotic DNA-directed RNA polymerases, I and III. Alternative splicing results in multiple transcript variants of this gene. [provided by RefSeq, Jul 2013] (NCBI Entrez Gene Database, 5437)

Set type: gene perturbation
Association: gene-gene perturbation associations by differential expression of gene A following perturbation of gene B
Measurement: gene expression by RNA-seq

Increased expression (233):
EGFLAM, PAX3, PLCH2, DMRTC1B, GFAP, CEP295NL, BATF, CA1, NCKAP1L, ASCC3, SKOR2, OSGIN1, SLC35G5, CARD18, SLC26A9, ALOX15, HCRTR1, FGL2, DNASE1L3, PDIA2, OR1A1, EPPIN, C1orf146, LRRC10B, MMRN1,
CACNG3, ASCL1, STOML3, LANCL3, GPR17, IFITM10, PPP1R3C, OR5AC2, OR5A1, METTL21C, FGF9, TMEM121, CRYGA, ACOT12, MYO1A, TPPP, STEAP4, TMEM132C, SPAG6, NR4A3, SLX1B, CST11, LOC124909439, ST6GALNAC2, SCEL,
HTRA4, FMOD, TFF3, RDH8, SRPK3, MYEOV, HNF1A, SPATS1, ERVW-1, H2BC1, REELD1, TMT1B, CD8B2, CPHXL, STPG3, TEX13C, TMEM270, GARIN1A, MAB21L4, PRG4, PCDHGC5, CLDN4, GGT6, PCDHA3, ACOT4,
PRB1, TBX20, CFHR3, GJA9, SIX2, ULBP1, DNASE2B, TLR1, BEST3, OR2D3, SAA4, CDSN, GJD2, TCF23, MYOG, RNF113B, TLR4, LAPTM5, SPNS3, OR52N2, NPHS2, C11orf16, FAM177B, GOLGA6A, TBC1D10C,
TIGD3, SMIM23, CYP2D6, THTPA, FATE1, DQX1, EDN3, RGS11, MRLN, KCNK4, CCL27, LRRC43, CPA2, XPC, GOLGA8R, TEX28, LAMB4, GJB6, MOBP, SH2D1B, BCL2L15, CA5A, OTOP3, GSTA1, TPPP3,
CPA1, SLC4A1, ITGB7, FAM135B, CYP24A1, MCCD1, DUSP26, TTC34, BIN2, ANKRD1, PLGLB2, KIAA0825, PRRX1, TSKS, EPX, BARHL2, FUT6, LRRC74A, MAPK12, RERGL, NUTM2F, AGR2, CABP7, TEX38, TIGIT,
FOXP3, PIK3C2G, PPEF2, POTEG, CXCL17, C17orf113, ADRA2C, NKAPD1, R3HDM1, CNPPD1, RASSF10, UBE2O, TJP1, SPATS2L, PRPF39, SEMA6C, ZNF581, MDFIC, RDH12, G2E3, TCTN2, TCN2, FUOM, ZNF594, PPM1F,
UPB1, CRB1, S100A14, LRRC4C, PPP2R2B, ZNF230, MAP3K2, GABRB3, SLC22A3, HSPA12B, KDM2A, PCDHGA2, PTGES2, H4C12, PCDHGA4, AMDHD1, SLC46A3, UBE3C, SPICE1, HSPA1L, ZFP3, GHRHR, PDZRN4, NPIPB13, RASD2,
CCN2, CFAP61, DCDC1, MPDZ, CAMK2G, EVC, RAD1, ACBD6, SMOX, ZNF75D, GTF3C5, PALS2, CHMP4C, TTLL12, AUTS2, SAP130, GK5, SLC29A1, PLCL2, GAR1, SLC71A2, CEP19, DHRS11, TMTC4, INO80B,
LEFTY2, ADAM8, ADAM19, NAA30, ATXN2, ING3, MYH9, RNF43

Decreased expression (118):
- PCDHA5 (protocadherin alpha 5)
- NSMCE1 (NSE1 component of SMC5/6 complex)
- KLB (klotho beta)
- FBXO32 (F-box protein 32)
- PRDM1 (PR/SET domain 1)
- CBLN1 (cerebellin 1 precursor)
- CAGE1 (cancer antigen 1)
- VSTM2B (V-set and transmembrane domain containing 2B)
- CKAP4 (cytoskeleton associated protein 4)
- MAPK13 (mitogen-activated protein kinase 13)
- SCML1 (Scm polycomb group protein like 1)
- COX7A1 (cytochrome c oxidase subunit 7A1)
- TMPPE (transmembrane protein with metallophosphoesterase domain)
- HCRTR2 (hypocretin receptor 2)
- ESR1 (estrogen receptor 1)
- LCN10 (lipocalin 10)
- MAP3K7CL (MAP3K7 C-terminal like)
- SUN3 (Sad1 and UNC84 domain containing 3)
- LGALS4 (galectin 4)
- CCNO (cyclin O)
- TMPRSS15 (transmembrane serine protease 15)
- GPRC5D (G protein-coupled receptor class C group 5 member D)
- BTBD16 (BTB domain containing 16)
- LTBP2 (latent transforming growth factor beta binding protein 2)
- FXYD3 (FXYD domain containing ion transport regulator 3)
- NRGN (neurogranin)
- GJD3 (gap junction protein delta 3)
- TMPRSS3 (transmembrane serine protease 3)
- LY6L (lymphocyte antigen 6 family member L)
- H3-7 (H3.7 histone (putative))
- RTL9 (retrotransposon Gag like 9)
- TAS1R1 (taste 1 receptor member 1)
- IMPG2 (interphotoreceptor matrix proteoglycan 2)
- DRD2 (dopamine receptor D2)
- SPTBN4 (spectrin beta, non-erythrocytic 4)
- NUDT4B (nudix hydrolase 4B)
- ZNF582 (zinc finger protein 582)
- IFI16 (interferon gamma inducible protein 16)
- CA9 (carbonic anhydrase 9)
- TDRD12 (tudor domain containing 12)
- TMEM121B (transmembrane protein 121B)
- CASS4 (Cas scaffold protein family member 4)
- SFRP5 (secreted frizzled related protein 5)
- MSR1 (macrophage scavenger receptor 1)
- HPSE (heparanase)
- DIAPH2 (diaphanous related formin 2)
- SFRP1 (secreted frizzled related protein 1)
- URI1 (URI1 prefoldin like chaperone)
- TMEM38A (transmembrane protein 38A)
- ATRX (ATRX chromatin remodeler)
- HSH2D (hematopoietic SH2 domain containing)
- ZNF853 (zinc finger protein 853)
- BMI1 (BMI1 proto-oncogene, polycomb ring finger)
- ZNF598 (zinc finger protein 598, E3 ubiquitin ligase)
- ADPRS (ADP-ribosylserine hydrolase)
- POLR1H (RNA polymerase I subunit H)
- ZNF680 (zinc finger protein 680)
- CCDC120 (coiled-coil domain containing 120)
- WASL (WASP like actin nucleation promoting factor)
- SLC16A6 (solute carrier family 16 member 6)
- RGS3 (regulator of G protein signaling 3)
- BCAP29 (B cell receptor associated protein 29)
- VCAN (versican)
- IL2RB (interleukin 2 receptor subunit beta)
- SMIM47 (small integral membrane protein 47)
- INCA1 (inhibitor of CDK, cyclin A1 interacting protein 1)
- SELENOF (selenoprotein F)
- KIF2A (kinesin family member 2A)
- DCAF12 (DDB1 and CUL4 associated factor 12)
- EXOSC10 (exosome component 10)
- GLB1L (galactosidase beta 1 like)
- PSMA3 (proteasome 20S subunit alpha 3)
- SPICP3 (Spi-C transcription factor pseudogene 3)
- PPIP5K1 (diphosphoinositol pentakisphosphate kinase 1)
- SPATA13 (spermatogenesis associated 13)
- ZNF219 (zinc finger protein 219)
- LEMD2 (LEM domain nuclear envelope protein 2)
- ZNF749 (zinc finger protein 749)
- BPNT1 (3'(2'), 5'-bisphosphate nucleotidase 1)
- ANKZF1 (ankyrin repeat and zinc finger peptidyl tRNA hydrolase 1)
- RUFY1 (RUN and FYVE domain containing 1)
- TMEM191C (transmembrane protein 191C)
- TRPV2 (transient receptor potential cation channel subfamily V member 2)
- CTSO (cathepsin O)
- CUL9 (cullin 9)
- ASB14 (ankyrin repeat and SOCS box containing 14)
- NTRK3 (neurotrophic receptor tyrosine kinase 3)
- TIMP1 (TIMP metallopeptidase inhibitor 1)
- LRIG1 (leucine rich repeats and immunoglobulin like domains 1)
- CCDC122 (coiled-coil domain containing 122)
- LRRC4 (leucine rich repeat containing 4)
- CHCHD3 (coiled-coil-helix-coiled-coil-helix domain containing 3)
- SLC24A4 (solute carrier family 24 member 4)
- GPER1 (G protein-coupled estrogen receptor 1)
- RASGRP4 (RAS guanyl releasing protein 4)
- SELENOO (selenoprotein O)
- GALK1 (galactokinase 1)
- DYNLL2 (dynein light chain LC8-type 2)
- GVQW3 (GVQW motif containing 3)
- SLC15A2 (solute carrier family 15 member 2)
- TXNDC15 (thioredoxin domain containing 15)
- ACADSB (acyl-CoA dehydrogenase short/branched chain)
- FAM234B (family with sequence similarity 234 member B)
- CPED1 (cadherin like and PC-esterase domain containing 1)
- IMPG1 (interphotoreceptor matrix proteoglycan 1)
- PYDC1 (pyrin domain containing 1)
- UBE2V2 (ubiquitin conjugating enzyme E2 V2)
- DMAC1 (distal membrane arm assembly component 1)
- AKT1 (AKT serine/threonine kinase 1)
- HP1BP3 (heterochromatin protein 1 binding protein 3)
- CALM2 (calmodulin 2)
- LDLRAP1 (low density lipoprotein receptor adaptor protein 1)
- STAM2 (signal transducing adaptor molecule 2)
- ABRACL (ABRA C-terminal like)
- MYLK3 (myosin light chain kinase 3)
- ARHGAP6 (Rho GTPase activating protein 6)
- CTBP2 (C-terminal binding protein 2)
- ADAMTS10 (ADAM metallopeptidase with thrombospondin type 1 motif 10)
